Tolmetin_COLO 205
Homo sapiens, Harmonizome dataset Tahoe Therapeutics Tahoe 100M Perturbation Atlas

Tolmetin perturbation in COLO 205 cell line (Tahoe Therapeutics)

Set type: drug perturbation
Association: gene-drug perturbation associations by differential expression of gene following drug perturbation
Measurement: gene expression by RNA-seq

Increased expression (100):
MYH9, MBNL2, HSP90B1, ARGLU1, ERRFI1, P4HA1, FNDC3B, PDIA3, DSPP, GBE1, BNIP3L, HSP90AB1, SRRM2, ESYT2, GOLGA4, PRELID2, HYOU1, PLOD2, PPP1R15A, PTEN, MCTP2, CALR, ENO1, FAT1, BCLAF1,
UBR2, PGK1, GFPT1, PACSIN2, DYNC2I1, P4HB, CANX, HELZ, TPM3, SF3B1, TSC22D2, RNF149, COG6, NFE2L1, GOLGB1, HNRNPA1, STYXL2, RAD23B, SORBS1, ABHD2, NEDD9, PABPC1, VEGFA, TTC3, PCK1,
PDIA6, PKM, APOL1, MYL6, GNPDA1, ARRDC3, NDRG1, PCBP2, PPP1CB, ATP2C2, RPL3, EHF, KDM3A, USPL1, TMF1, NCOR2, ACBD3, TPI1, HSPA5, TRIO, HSP90AA1, HIVEP3, ERCC5, LYZ, KIF16B,
PNN, DNAJC3, XPO1, ADAM17, FOSL2, FUT8, GRIN2B, TFG, SEL1L, NBAS, FAM13A, PHC3, CALU, GOLGA2, FHIP1A, SEC61A1, PRPF8, MLEC, BTBD9, HNRNPA2B1, DSCAM, ZFC3H1, PDIA4, SPTAN1, RALGPS2

Decreased expression (100):
TPT1, EPSTI1, LCN2, GAPDH, STAT1, PARP14, HLA-B, MYO1E, LMO7, RNF213, SP100, RIGI, PLSCR1, MX2, PERP, ANXA2, TMC5, XAF1, VCL, IFI6, EXT1, EGR1, HLA-C, RAB7A, SPTBN1,
SNTB1, NCKAP5, RABGAP1L, MX1, C6orf132, PTBP3, STAT3, HLA-E, TJP1, LRCH1, ERN1, INTS6, MAP7, SPATA13, SERINC5, ATP11A, STAU1, PMP22, ACTN4, SLC12A2, GCLC, IFIH1, NCOA7, SCD, TNFRSF21,
ELOF1, ARIH1, CPEB4, ZBTB20, ERBIN, EPHB2, TMEM62, PARP4, B4GALT5, EIF2AK2, TM4SF1, DDX17, BAIAP2L1, SLC38A1, PATJ, IFIT3, SIPA1L2, LOC102724023, ETV6, ZNFX1, ZSWIM6, ANKRD10, SMAD3, S100A10, KIAA1217,
VPS37B, RHOBTB3, NT5C2, KLF6, LLGL2, FOXP1, PAN3, FOXO3, FHL2, RPS24, WSB1, MAP3K5, IRF2BP2, CHST11, SQSTM1, EPS8, VMP1, TOX3, MCTP1, NFAT5, ARL6IP1, NFKBIZ, VDAC1, HCN1, PLCB1
